estrogen_mouse_alpha null aorta_GDS3064_ligand:26
Mus musculus, Enrichr library Ligand Perturbations from GEO

Study: GDS3064
Set type: genes differentially expressed after treatment with a ligand
Resource: http://www.ncbi.nlm.nih.gov/geo/

Up-regulated or higher (119):
- Lamc3 (laminin gamma 3)
- 1200015M12Rik (RIKEN cDNA 1200015M12 gene)
- 1200016E24RIK
- 2310076G05Rik (RIKEN cDNA 2310076G05 gene)
- 2810427A07Rik (RIKEN cDNA 2810427A07 gene)
- Dubr (Dppa2 upstream binding RNA)
- 6030422H21Rik (RIKEN cDNA 6030422H21 gene)
- Aass (aminoadipate-semialdehyde synthase)
- Adamts1 (ADAM metallopeptidase with thrombospondin type 1 motif 1)
- Adm (adrenomedullin)
- Ahsa2 (AHA1, activator of heat shock protein ATPase 2)
- Amotl2 (angiomotin-like 2)
- Atf3 (activating transcription factor 3)
- Atp8b1 (ATPase, class I, type 8B, member 1)
- B430007K19RIK
- Bambi (BMP and activin membrane-bound inhibitor)
- BC037034
- Bmp2 (bone morphogenetic protein 2)
- Btg2 (BTG anti-proliferation factor 2)
- C1galt1 (core 1 synthase, glycoprotein-N-acetylgalactosamine 3-beta-galactosyltransferase, 1)
- Caap1 (caspase activity and apoptosis inhibitor 1)
- Calhm5 (calcium homeostasis modulator family member 5)
- Ccn1 (cellular communication network factor 1)
- Ccn2 (cellular communication network factor 2)
- Cd163 (CD163 antigen)
- Chsy3 (chondroitin sulfate synthase 3)
- Cilp (cartilage intermediate layer protein, nucleotide pyrophosphohydrolase)
- Cited2 (Cbp/p300-interacting transactivator, with Glu/Asp-rich carboxy-terminal domain, 2)
- Cmya5 (cardiomyopathy associated 5)
- Cnpy4 (canopy FGF signaling regulator 4)
- Csrnp1 (cysteine-serine-rich nuclear protein 1)
- Cxcl1 (C-X-C motif chemokine ligand 1)
- Ddb1 (damage specific DNA binding protein 1)
- Dnajb1 (DnaJ heat shock protein family (Hsp40) member B1)
- Dnajb4 (DnaJ heat shock protein family (Hsp40) member B4)
- Dpp9 (dipeptidylpeptidase 9)
- Dse (dermatan sulfate epimerase)
- Dsp (desmoplakin)
- Dusp1 (dual specificity phosphatase 1)
- E430024C06RIK
- Egr1 (early growth response 1)
- Egr2 (early growth response 2)
- Emb (embigin)
- Enah (ENAH actin regulator)
- Errfi1 (ERBB receptor feedback inhibitor 1)
- Fbxo30 (F-box protein 30)
- Fibin (fin bud initiation factor homolog (zebrafish))
- Filip1l (filamin A interacting protein 1-like)
- Fmo3 (flavin containing monooxygenase 3)
- Fos (Fos proto-oncogene, AP-1 transcription factor subunit)
- Fosb (Fos B proto-oncogene, AP-1 transcription factor subunit)
- Foxc2 (forkhead box C2)
- Fstl3 (follistatin-like 3)
- Gadd45b (growth arrest and DNA-damage-inducible 45 beta)
- Gadd45g (growth arrest and DNA-damage-inducible 45 gamma)
- Gem (GTP binding protein overexpressed in skeletal muscle)
- GM19831
- Gpc3 (glypican 3)
- Heca (hdc homolog, cell cycle regulator)
- Hey2 (hairy/enhancer-of-split related with YRPW motif 2)
- Hspa1a (heat shock protein family A (Hsp70) member 1A)
- Hspa1b (heat shock protein family A (Hsp70) member 1B)
- Hspa8 (heat shock protein family A (Hsp70) member 8)
- Hspb1 (heat shock protein family B (small) member 1)
- Hsph1 (heat shock 105kDa/110kDa protein 1)
- Ier2 (immediate early response 2)
- Ifrd1 (interferon-related developmental regulator 1)
- Ik (IK cytokine)
- Itgb8 (integrin beta 8)
- Jun (Jun proto-oncogene, AP-1 transcription factor subunit)
- Junb (jun B proto-oncogene, AP-1 transcription factor subunit)
- Kank4 (KN motif and ankyrin repeat domains 4)
- Kbtbd7 (kelch repeat and BTB (POZ) domain containing 7)
- Kcnt2 (potassium channel, subfamily T, member 2)
- Klf4 (Kruppel-like transcription factor 4 (gut))
- Klhl29 (kelch-like 29)
- LOC100504348
- LOC100504898
- Lrp12 (low density lipoprotein-related protein 12)
- Lrrfip1 (leucine rich repeat (in FLII) interacting protein 1)
- Map3k8 (mitogen-activated protein kinase kinase kinase 8)
- Mex3c (mex3 RNA binding family member C)
- Mrc1 (mannose receptor, C type 1)
- Mylk4 (myosin light chain kinase family, member 4)
- Nexn (nexilin)
- Nfkbiz (nuclear factor of kappa light polypeptide gene enhancer in B cells inhibitor, zeta)
- Nox4 (NADPH oxidase 4)
- Npas4 (neuronal PAS domain protein 4)
- Nr4a1 (nuclear receptor subfamily 4, group A, member 1)
- Ntf3 (neurotrophin 3)
- P4ha1 (procollagen-proline, 2-oxoglutarate 4-dioxygenase (proline 4-hydroxylase), alpha 1 polypeptide)
- P4ha2 (procollagen-proline, 2-oxoglutarate 4-dioxygenase (proline 4-hydroxylase), alpha II polypeptide)
- Phkg1 (phosphorylase kinase gamma 1)
- Plod2 (procollagen lysine, 2-oxoglutarate 5-dioxygenase 2)
- Pls3 (plastin 3 (T-isoform))
- Ppil4 (peptidylprolyl isomerase (cyclophilin)-like 4)
- Ppp1r10 (protein phosphatase 1, regulatory subunit 10)
- Ppp1r15a (protein phosphatase 1, regulatory subunit 15A)
- Ppp1r18 (protein phosphatase 1, regulatory subunit 18)
- Ptgs2 (prostaglandin-endoperoxide synthase 2)
- Rasl11b (RAS-like, family 11, member B)
- Rnd3 (Rho family GTPase 3)
- Rock1 (Rho-associated coiled-coil containing protein kinase 1)
- Rrad (Ras-related associated with diabetes)
- Serpinb6b (serine (or cysteine) peptidase inhibitor, clade B, member 6b)
- Serpine1 (serine (or cysteine) peptidase inhibitor, clade E, member 1)
- Serpini1 (serine (or cysteine) peptidase inhibitor, clade I, member 1)
- Sgk1 (serum/glucocorticoid regulated kinase 1)
- Sik1 (salt inducible kinase 1)
- Slc2a13 (solute carrier family 2 (facilitated glucose transporter), member 13)
- Socs3 (suppressor of cytokine signaling 3)
- Tbx18 (T-box18)
- Wif1 (Wnt inhibitory factor 1)
- Xirp1 (xin actin-binding repeat containing 1)
- Zcchc10 (zinc finger, CCHC domain containing 10)
- Zdhhc23 (zinc finger, DHHC domain containing 23)
- Zfp317 (zinc finger protein 317)
- Zfp354a (zinc finger protein 354A)
- Zfp36 (zinc finger protein 36)

Down-regulated or lower (480):
Fmc1, Sdhaf4, Uqcc6, Adissp, Tcim, 1810021B22Rik, Slc60a2-ps1, 2010004M13Rik, 2310040G07Rik, 2600001M11Rik, Shtn1, 4930518I15Rik, Bkgd, 5430417C01RIK, 9130004J05Rik, 9130221J17Rik, A130071D04Rik, A230058F20Rik, A530053G22Rik, AA409587, Aacs, Abcb8, Abhd11, Acaa1b, Acaa2,
Acaca, Acad11, Acadl, Acads, Acadvl, Acat2, Acot1, Acot13, Acp5, Acsf3, Acsl5, Acsm3, Adam12, Adcy3, Adgrl4, Adhfe1, Adig, Adipoq, Adipor2, Adrb3, Adss1, Adtrp, Afg1l, Agfg2, Agmo,
Agpat2, Agpat3, AI317395, Aifm2, Ak2, Akap1, Akr1c12, Alad, Aldh1a7, Aldh4a1, Aldh5a1, Alkbh7, Amy1, Ankrd9, Apln, Aplnr, Apoc1, Apoo, Aqp7, Arxes2, Asns, Aspa, Aspg, Nat8l, Atp5f1d,
Atp5po, Atpaf2, AU015536, AW112010, B230114P17Rik, Basp1, BB144871, BC034902, Bckdha, Bckdhb, Bcl2l13, Bcl3, Bivm, Blvrb, Bscl2, C1qtnf9, Paqr9, C77673, C79242, C920008N22Rik, Ca3, Ca4, Carhsp1, Cbr4, Ccdc122,
Ccs, Cd1d1, Cd274, Cd36, Cd52, Cdh2, Cds1, Cebpa, Cebpb, Cebpzos, Ces1d, Ces1f, Cfd, Chchd10, Chdh, Chkb, Cidea, Cidec, Cisd3, Cish, Clic5, Clstn3, Cluh, Clybl, Cmbl,
Coa5, Coq5, Coq6, Coq7, Coq8a, Coq8b, Cox19, Cox7a1, Cox8b, Coxfa4, Cpn2, Cpt1b, Crat, Crls1, Cyb5b, Cyc1, Cyp2e1, Cyp2f2, D9Ertd292e, Dars2, Dbt, Dcaf4, Dctpp1, Ddt, Decr1,
Decr2, Dgat1, Dgat2, Dhcr7, Dipk1b, Dlat, Dnajc15, Dnajc28, Dpyd, Dtnbp1, E030024N20Rik, Ebf2, Ebf3, Ech1, Echdc1, Echdc3, Echs1, Ecsit, Ehhadh, Eif4e3, Elovl3, Elovl6, Emc6, Emc9, Endog,
Entpd4, Ephx2, Etfa, Etfb, Etfbkmt, Fabp4, Fah, Fahd1, Fam13a, Tbrg4, Fbp2, Fbxo21, Fdx1, Ffar4, Fkbpl, Fh1, Foxred1, Fuom, Fxn, G6pd2, Gbe1, Ggnbp1, Gimap4, Gm15417, GM19491,
Gm19648, Ndufb4c, GM3601, Gm5617, Gm5785, Angptl8, Gm9899, Gmnn, Gmpr, Gng7, Gnpat, Got1, Gpam, Gpd2, Gpihbp1, Gprc5b, Gpx3, Grk3, Grpel1, Gsta4, Gsto2, Gstz1, Gtf3c3, Gypc, Gys1,
Gys2, H2-Q10, H4c3, Hacd2, Hadha, Heg1, Hibch, Hint2, H2ac23, H3c14, Hk2, Hlx, Hoxa7, Hp, Hsd17b12, Hsdl2, Idh3a, Ifi27, Ifi27l2a, Il15ra, Immp2l, Immt, Impa2, Isca2, Isoc1,
Isoc2b, Kcnk3, Kctd1, Kctd15, Kdr, Kdg4, Klb, Klf10, Kmt5c, Kng1, Kyat3, Lactb2, Ldhb, Ldhd, Lgals12, Lgals3bp, Lgals4, Lipe, Lipt1, Lipt2, LOC100048884, LOC100503186, LOC100505173, LOC381765, Lpar6,
Lpcat3, Lpin1, Lpl, Lrg1, Lurap1, Mccc2, Mcee, Mcrip2, Mcts2, Me1, Me3, Mecr, Miga2, Mims1, Mlxipl, Mlycd, Mmachc, Mme, Mpc1, Mpzl2, Mrpl39, Mrpl44, Mrps16, Mrps2, Mrps27,
Mrps35, Mrrf, Mrs2, Msrb2, Mtfp1, Mtx2, Mup10, Mup7, Myl1, Myl7, Nabp1, Ndufa10, Ndufa8, Ndufaf1, Ndufs1, Ndufs3, Ndufs6, Ndufv1, Nectin2, Negr1, Neil1, Nipsnap1, Nit2, Noct, Npy,
Nr1h3, Nrg4, Nubpl, Nudt7, Ocel1, Odad4, Oplah, Orm1, Ormdl3, Otop1, Paox, Pccb, Pck1, Pcx, Pcyt2, Pde8a, Pdha1, Pdhb, Pdhx, Pdk1, Pdk2, Pet100, Pex11a, Pex3,
Pex5, Pex7, Pfkfb1, Pgd, Phlda3, Phyh, Piezo1, Pik3r3, Pim1, Pkn1, Pla2g12a, Pla2g7, Plaat3, Plbd1, Plet1os, Plin2, Plin5, Pm20d1, Pnpla3, Poldip2, Poln, Pon1, Ppara, Pparg, Ppcs,
Ppif, Ppp1r1a, Ppp1r3b, Ppp2r3d, Ppp6r1, Prdx3, Prelid3b, Prkar2b, Proca1, Psmb9, Psph, Ptpmt1, Pxmp4, Pygl, Pyurf, Rab1b, Rarb, Rasd1, Retn, Retsat, Rgcc, Rgl3, Rnf125, Rnf152, Rps4l,
Ruvbl2, Rxrg, S100a1, S100b, Sbk1, Scarb1, Scd2, Sdhaf1, Sdhb, Sft2d3, Sfxn5, Sgk2, Sgpl1, Sh2b2, Sik2, Sirt4, Slc22a23, Slc22a3, Slc25a1, Slc25a11, Slc25a20, Slc25a33, Slc25a34, Slc25a35, Slc25a51,
Slc27a1, Slc27a2, Slc2a4, Slc36a2, Slc37a4, Slc40a1, Slc4a4, Smim8, Smug1, Sox18, Sox6os, Stap2, Stat5a, Stau2, Suclg1, Suox, Tamm41, Tbc1d32, Tdrp, Tefm, Tfe3, Tfr2, Thoc6, Timm10, Timm23,
Tmem120a, Tmem120b, Tmem14c, Tmem182, Tmem192, Tmem37, Tmem45b, Tmem53, Tmem79, Tmem88, Tomm40, Tomm40l, Tppp, Trarg1, Trf, Trp53i11, Tspan12, Tspan18, Tst, Tuba8, Ubiad1, Uck1, Ucp1, Ucp3, Uqcr10,
Uqcr11, Uqcrc1, Uqcrfs1, Zfand1, Zfp652, Zswim7
